Bleomycin Scleroderma Models Ehp-101 GSE115503 1
Mus musculus, Enrichr library RNAseq Automatic GEO Signatures Mouse

Study: GSE115503
Set type: genes differentially expressed between conditions of a GEO RNA-seq study

Up-regulated or higher (250):
6430548M08Rik, Aadacl2, Abcb1b, Abcc4, Ache, Actc1, Adam8, Adgre1, Adgre5, Adora2b, Akna, Akr1b8, Aldh3a1, Alox5, Alox5ap, Aloxe3, Alpk1, Als2cl, Amd-ps3, Ano1, Arhgap30, Arhgap4, Arhgap45, Atp8b4, B430305J03Rik,
Bcl11b, Bst1, C3, C3ar1, Capn6, Card14, Ccl2, Ccl21a, Ccl6, Ccl7, Ccl9, Ccr1, Ccr2, Ccr5, Cd300lb, Cd53, Cd68, Cd84, Ciita, Clec4a1, Clip4, Col17a1, Col7a1, Coro1a, Cpne2,
Csf1r, Csf2rb, Csf2rb2, Ctss, Cxcl16, Cyba, Cyp2b10, Cyth4, Dkkl1, Dmkn, Dock2, Ecm1, Efhd2, Elf4, Fcgr2b, Fcgr3, Fermt3, Fgd3, Fgr, Fmnl1, Fndc9, Fxyd5, Galnt7, Gatm, Gm10273,
Gm13736, GM28046, Gng2, Grk3, Gusb, Gvin4, H2-K2, H2-Q2, H2-T22, H2-T5, Hcls1, Hk1, Ifi202b, Ifi204, Ifitm3, Il10ra, Il13ra1, IL1F9, Il20rb, Il22ra1, Inka2, Inpp5d, Iqgap2, Irf8, Itga4,
Itga5, Itga6, Itgam, Itgax, Itgb2, Itgb4, Klf5, Kplce, Krt78, Krtdap, Lamb3, Laptm5, Lce1a1, Lce1a2, Lce1b, Lce1c, Lce1d, Lce1i, Lce1j, Lce1l, Lgals3bp, Lgals9, Lgmn, Lilrb4a, Lilrb4b,
Lipa, Ltbp2, Ly6e, Ly6m, Lyz2, Mapre2, Mboat2, Mefv, Megf6, Mmrn1, Mpeg1, Ms4a4a, Ms4a4c, Ms4a6b, Ms4a6c, Ms4a6d, Ms4a7, Msln, Msr1, Mst1r, Mup3, Mup15, Mvp, Myadm, Myh3, Myh8,
Myl4, Mymk, Myo1f, Myo1g, Nceh1, Ncf1, Ncf2, Ncf4, Nckap1l, Nfatc1, Nfatc2, Nrros, Otulinl, P2ry6, Parp10, Pde1b, Pgm5, Pik3cd, Pik3cg, Pik3r5, Pira1, Pirb, Plac8, Plcb2, Plek,
Plekho1, Ppfia4, Prex1, Prr13, Prune2, Ptgs1, Ptpn6, Ptprc, Ptprj, R3hdml, Rarres1, Rasgrp1, Rasgrp4, Reln, Rassf4, Rnf213, Rnf227, RP24-347O5.11, Rtp4, S100a4, Samd9l, Sbno2, Sbsn, Sdcbp2, Selp,
Selplg, Serpina1b, Serpine1, Spp1, Sh3bgrl3, Shisa5, Siglec1, Sirpa, Slc11a1, Slc19a2, Slc35e4, Slfn1, Slfn2, Slfn4, Slfn8, Spi1, Stab1, Stat3, Stk10, Syk, Tcim, Polk, Tgfbi, Tgm5, Themis2,
Tifab, Timp1, Tlr13, Tlr7, Tlr8, Tm6sf1, Tmem43, Tmem45a, Tmprss4, Tnfrsf1b, Tnnt2, Lcp1, Tppp3, Trem2, Trim30a, Trim7, Tyrobp, Vav1, Vcam1, Vim, Vwf, Wdfy4, Wfdc5, Zmat3

Down-regulated or lower (250):
Acan, Acsl3, Acsm3, Actbl2, Adamts18, Adamts20, Adh6b, AI661453, Arid3a, Arl15, Bnc1, Atad2b, AU018091, Bambi, Bmp8a, Bnc2, Braf, Ca6, CAAA01093181.2, Calhm4, Calhm5, Capn12, Ccna2, Ccser1, Cdc14a,
Cdh3, Cenpe, Cmah, Cpm, Crym, Csdc2, Csgalnact1, Ctps1, Ctse, Cux1, Cybrd1, Cyria, D730001G18RIK, Dach1, Dclk2, Dclk3, Dlx3, Dlx4, Dok4, Dsg4, Elf5, Eml4, Ephb1, Ephb3, Eri1,
Ero1a, Fam167a, Farp1, Fhod3, Foxe1, Foxn1, Fras1, Fzd5, Gas2l3, Gclc, Gja1, Gli3, Gm10052, Gm2606, Gm4491, Gm4553, Gm5278, Gmcl1, Golga7b, Gpc3, Gtf2ird1, H1f1, H1f5, H2ac12, H2ac13,
H2ac4, H2ac6, H2bc14, H2bc22, H2bc3, H2bc6, H2bc7, H2bc8, H3c10, H3c2, H3c3, H3c4, H3c7, H4c1, H4c17, Hes2, HIST1H2AP, Hoxc13, Hspa14, Hunk, Insig2, Irx4, Jmy, Kalrn, Kash5,
Kctd6, Kif11, Kif15, Kif26a, Krt25, Krt26, Krt27, Krt28, Krt32, Krt35, Krt36, Krt40, Krt73, Krt74, Krt75, Krt82, Krt83, Krt84, Krt90, Krtap10-21, Krtap10-27, Krtap10-33, Krtap10-4, Krtap16-1, Krtap28-13,
Krtap3-2, Krtap31-1, Krtap31-3, Krtap4-13, Krtap4-21, Krtap4-23, Krtap4-8, Krtap4-9, Krtap5-2, Krtap5-21, Krtap6-1, Krtap6-3, Krtap9-20, Krtap9-5, Lap3, Lbr, Lef1, Lgr5, Tbx1, Lrrc75b, Lurap1l, Ly6g6d, Lzts1, Magi3, Marcksl1,
Mc1r, Mgat4a, Minpp1, Mitf, Mki67, Msi1, Msx2, Mt4, Mycn, Nav2, Nckap5, Nek2, Nfe2l3, Nhs, Nkd2, Padi3, Pclaf, Pdcd4, Pdzrn3, Pgm1, Phactr1, Pi15, Pik3r3, Pinlyp, Pitrm1,
Pla2g4c, Plekha8, Plekhh1, Prickle1, Procr, Prr9, Prss53, Psors1c2, Ptch1, Ptch2, Rab15, Rasgef1b, Rassf6, Ret, Rhpn2, Rnaset2a, Rnaset2b, Rnf149, Rnf222, Rnf34, RP23-346N11.5, Rtkn2, S100a3, S100a7a, Samd5,
Sct, Sema6a, Serinc5, Sesn3, Slain1, Slc16a7, Slc25a37, Slc27a6, Slc30a1, Slc39a10, Slc40a1, Slc44a1, Slc45a2, Slc4a1, Slc7a11, Slc7a8, Slco4c1, Smtn, Sp6, Specc1, Spink12, Spint1, Srms, St14, St8sia6,
Stk26, Stox1, Suco, Sytl2, Tbc1d30, Tchhl1, Tgm6, Them4, Tiam2, Tm4sf1, Tmem64, Tpgs2, Trim59, Trpm6, Ttc7b, Ttyh2, Ttyh3, Upk1b, Upp1, Utp14b, Wnt11, Wnt5a, Zdhhc13, Zfp185, Zfp618
